# NPY1R knockdown 96h HT29

Organism: Homo sapiens
Source: Enrichr library L1000 Kinase and GPCR Perturbations
Set type: genes differentially expressed after knockdown, knockout, mutation or overexpression of the named gene
Resource: https://clue.io/

Up-regulated or higher (300):
GFM1 EEF2KMT OR7A17 SART3 ABR AGPAT3 BIRC3 GALR1 ABCC9 POLI TXLNG IKBKB SLC22A17 DNAAF8 NPDC1 PDPR F13B SPTLC3 IFIH1 ATG14 POU4F2 ZNF355P WASHC4 IFNA2 PRKN
BTG4 DIAPH3 IFT52 SLC25A4 CNTNAP3B ADRB1 NKX3-2 CTAGE1 ZNF480 FOXD3 NR2E1 AKAP3 NMI ZNF254 PPP1R3A SIX5 TEC CDADC1 CACNG5 DGKQ MTMR12 UTRN GAR1 RO60 PPEF2
BCR GLP1R RPL13 IFNA21 POPDC2 SNTB2 ACSM5 HECW1 PHEX GRIN2C YIPF6 ZNF287 H1-5 A4GNT H3C6 IFI16 VCPIP1 CPLANE2 NACC2 FLJ11292 EBI3 KRT84 LTB4R LMX1B RTEL1
H3C1 MED25 LONP1 H3C2 KIF13A TSBP1 EPHA5 H3C7 CHRNB3 MRTFA KHNYN TBC1D31 IQSEC3 GPR157 UBA1 H3-4 GNG12 ITGA2B REM1 KMT2D ALCAM LARP1 ASCL2 XRCC4 TECTA
PFKFB1 SLC13A3 DIAPH2-AS1 PRO2012 HLCS YIF1B CLEC4E CD63 CHRNB4 HSP90AA1 COBLL1 P2RY1 PAH CACNA1D HTN3 NUDC OR7E24 H2AC17 BEGAIN IQCH MTERF1 DARS2 LAS1L TMEM63A FBXO24
ADGRB2 PPARA SIRT6 FLJ13224 LOC440792 GRIN2D BICDL1 PLPP2 OAS1 FOXD2 HPCAL1 FAM13C DOCK3 MTSS2 CEP250 DOCK5 PVT1 ANGPTL3 DKFZP434C153 ADAM3A TMEM47 CCHCR1 USP22 FERRY3 CYLC1
SPATA31C2 CERNA1 GNG7 FBXO4 GALR2 ZNF155 PCDHA3 SMCHD1 PRKAR2B CACNB4 GOLGA6A CRYGB MCF2 TAS2R14 EPM2A WWOX C1orf50 GSC2 LOC220077 FOLH1B ANKRD36BP2 VARS1 MCM3AP PPP1R7 FKBP15
ERCC1 HTN1 RBFA PRUNE1 ALDH1L1 SCN11A GON4L PEX11A USP29 DPH5 MAGEA10 PDE6G TNP2 ADAM20 PRKAA2 COL4A3 RGSL1 PRMT2IP FRK CHMP1A SPAG8 SLC25A30 NOL10 NUP133 FGF8
DMP1 CZIB OR7C1 OMG ULBP1 ALPI H1-3 KLHL12 NFYC CNTN5 KRT36 TTYH1 DNM3 SFT2D2 KLF5 ZNF225 WNT4 CDKL1 CBARP CLMN ARL14 PLA2G4C HOXC11 LOC100131510 POLR3B
SCARB1 KLHL36 NPC1L1 CYB5B DOCK6 MOAP1 TRAPPC6A RBM34 SMIM2 SIKE1 RBMS2 STK4 NECTIN1 FBXO40 THSD4 BLOC1S1 CLBA1 NPFF SP100 TF LY6E KIF24 OSBP RAD51B TTPA
HCLS1 CTIF PFKFB4 LCOR LUZP2 STRN AP4E1 H2BC15 DDX27 FBXO22 RAB27A EPHA3 RRN3 CTNNBL1 FJX1 SLC12A4 TEX13A PARVB GP5 TYW2 ZNF234 OAS2 KCNQ3 FAM204A IL5
ABCA2 DRD2 CAV2 LUZP1 SLC5A12 GM2A GRIA3 LOC257152 OPRM1 GLB1L2 PWP1 TEX12 ADGRL3 PRY KIR3DX1 IL12B CDK10 TMEM176B MNAT1 SEPHS2 ZMAT5 BFSP2 POU3F2 PRDM13 PLSCR3

Down-regulated or lower (300):
AMN, MMP16, NACA4P, GABRR2, ODF1, SLC12A9, SCAMP4, RRP15, GMEB1, MRPL49, ZNF783, URB2, RPL21, KCNC3, REV1, ZNF3, ELMO2, ABCA4, TTLL3, BMP5, SUZ12, MERTK, NEU2, NFATC1, HTR6,
GLRX3, EVX1, GFRA2, KCNQ4, DAB1, GRK1, ATOH1, KIF1C, LOC100507164, HNF4A, CEBPB, FGF7, NDUFB6, TRAIP, NSUN5P1, ITPR1, COL7A1, KIAA1661, INPP5K, GIPR, UNC13A, KMT5A, KCNAB3, RGR, TP53AIP1,
BCCIP, ZFP37, PTPN9, CD300C, TTC31, RPS12, ADAMTS7, MUTYH, SSX5, NSUN5P2, FNDC8, POU2F2, CEP43, OPHN1, SETD4, RBM12B, HNRNPA3, SPN, ZBP1, CAPN11, CHST8, CACTIN, COG2, ZKSCAN5, AIMP2,
RPAIN, PDE11A, SLC30A5, NAALADL1, KIAA0408, RPS3, CASR, CDC37L1, SLC35D1, RITA1, MED28, PPIP5K1, MEN1, SLITRK2, SMG6, QPCTL, PRPS1L1, TAF1A, METTL2B, PPFIA2, GP6, UBE2W, PRDX6, LRRC20, ZNF253,
PRCP, METTL16, LRRC49, GDAP1L1, DCK, OBI1, LHB, INHBB, H1-6, DNMT3L, ZNF286A, UBOX5, TBX4, PPP2R2D, IARS2, SPIN1, DNA2, MYCNOS, ZNF813, MBL1P, UBE2B, BRAF, IL17RC, RPS18, PRRG2,
CACNG4, TIA1, ZSWIM1, TCEAL4, PBX2, DIDO1, RPS27, TBX2, DBN1, MAP2K4, MLLT10, RASIP1, LOC100127972, DZANK1, RPL27, LBH, HUS1, CNGB3, FKRP, BNIP2, JPT2, OSM, NHLH2, CNTLN, ZNF324B,
REEP5, DCX, EFCAB6, WSB2, LOC100506571, FAM149B1, PPP1CB, LMBR1L, NFKB2, TAF11, CEP135, KCNMB4, NOP56, NR2C1, DVL3, TIPARP, TUBGCP4, LOC730227, LPCAT3, NRXN2, PPP3CB, H2AC6, PAFAH2, CYRIA, NSD2,
MBOAT7, ATAT1, TMEM214, CRYGC, RPL32, CSF3, ABHD18, NLGN3, TNPO2, HOXA3, CCDC121, LHX5, DENND4B, TRMT44, ERC2, GNPDA1, NKAIN1, ATF6, RCE1, ENTPD2, RPS24, CACNA1G, RUNDC3A, WTAP, PLAGL2,
SREK1, KNG1, PHTF1, SPRED2, FLJ21369, VPS8, ACSBG2, PLCH2, DUSP6, MAGEA11, CNTFR, DNM1L, ZNF614, TFAP4, MGMT, FAAP100, LAMA1, ZBTB7A, CRYGD, PRDM16, NIPBL, ZNF506, MMP9, TNFRSF9, TMEM14A,
MYL10, ALPG, GP9, STK32B, PCNT, H2BC14, ECSIT, RPL23A, PPP1R17, MTHFR, SLC22A14, IRAK3, HLA-DOB, TEX13B, RPL30, KCNJ6, HDGFL3, UTP14A, ERCC8, RIF1, IGHG1, GGTLC2, UCHL3, HTR3A, FOXL1,
RPS21, CNOT2, CALHM2, LGALS14, SMAD1, ENAH, SPATS2, FKBP2, SLURP1, BRF1, RELA, TRAF3IP2, INTS14, ZNF770, COL13A1, HOXB3, RPS28, GABRB3, RABL6, ZFTA, DSC3, RPS6, E2F8, LRRC42, NDFIP1,
SPTSSA, SAT1, CRYBB2P1, RBM4B, TBX6, DCUN1D4, ARMC7, COL6A2, STMN1, ZNF667, MRPS16, CFAP410, TMEM41B, POLR2J, FBXO46, ATP2B4, FRS3, CCDC68, COPS7B, LSM14A, TTBK2, RGL2, DIO1, PIWIL2, RPL7A
